Set: CPC014 MCF7 24H-BRD-K04923131-10.0
Species: Homo sapiens
Database: Enrichr library LINCS L1000 Chem Pert
Set type: genes differentially expressed after treatment with a drug or compound
Resource: https://clue.io/

Up-regulated or higher (85):
ABCA1 ABHD2 ADAP1 ADCY9 ADGRE5 ADH5 AHNAK AKR7A2 AKT1 AMDHD2 AOX1 APBB2 ARID5B ASB4 ASRGL1 ATP2B2 ATP2B3 BAG4 BAX BNC2 BNIP3L BRAP C2orf68 CAPZA2 CCN2
CD40 CD47 CDHR1 CEP164 CLCNKB CLN3 CNOT6 COLGALT2 CRB1 CRIPT DCAF10 DIPK2B EAF2 EDA EFNB2 EPN2 ERAP1 ERLIN1 ESR1 ETF1 GGA2 GRID2 GUCY1B1 GUCY1B2 GUF1
HNRNPL HOXA11 IFNA2 IL16 ITFG2 ITGAE KANSL1L KCND3 KIR3DL1 LHCGR LOC100170939 MBNL2 METTL4 MISP NCK1 NOC2L NR0B1 NR0B2 NRP2 PROS1 PTK2B RPAP1 SMC1A SNCA SRSF11
SYNGR3 TBC1D1 TMEM106C TWF2 UBQLN2 USP14 ZWILCH ZWINT ZXDB ZXDC

Down-regulated or lower (72):
AASDHPPT, ALDH6A1, ANKRD36BP2, ANXA11, APBB2, APOF, ASB1, ASB8, ASIC2, ASMT, ATF4, ATP6V1D, B3GNT1, BCAR3, BCAT1, BIRC2, BOP1, BTN3A1, C2CD2, CASP2, CD84, CD86, CDH18, CDT1, CELA2B,
CHD7, CHRDL1, CLEC16A, CNTLN, COA1, DAXX, DDX19A, DEGS1, DHRS7B, DTX3, DUSP4, DYNLL1, EGFR, ERG, ETAA1, FBXW7, FDFT1, FGF18, FGFR2, FLJ11292, GAD2, GFI1B, GML, GNAS, GPATCH3,
GTF2H3, GUCY1A2, HNRNPDL, IL6ST, ITFG1, KIFBP, LAGE3, LSR, MEST, MYL9, ODAD2, OXA1L, OXCT1, PAK4, PARP2, PHGDH, PPIL2, RAC2, STAT5B, TICAM1, TIMM17B, TM9SF3
